# BRD-K18249495_-666_HT29_6.0_h_10.0_um

Organism: Homo sapiens
Source: Harmonizome dataset LINCS L1000 CMAP Signatures of Differentially Expressed Genes for Small Molecules
Set type: small molecule perturbation
Association: gene-small molecule associations by differential expression of gene following small molecule perturbation
Measurement: gene expression by L1000 assay

Increased expression (31):
INHBA, XBP1, HMGCS1, KRT14, S100A2, KRT15, LDLR, KRT81, MSMO1, CD58, DDIT4, KRT6B, JUND, GPRC5A, VEGFA, SQLE, AQP3, CYP51A1, KRT6A, PPIF, ARL4C, KRT5, PMEPA1, CDKN1A, SCD,
INSIG1, FOS, ISG20, FASN, DHCR7, IDI1

Decreased expression (12):
1060P11.3, ARHGAP29, HOXA10, HOXB6, LAMB1, MAOA, MMP2, NDC80, NXN, PRIM1, TIMM9, WT1
